Organism: Rattus norvegicus
Source: Enrichr library DrugMatrix
Set type: genes differentially expressed in rat or human cells and tissues after a compound
Resource: https://ntp.niehs.nih.gov/drugmatrix/

Up-regulated or higher (236):
Mmp2, Dsp, Atp6v1c1, Mfn2, Tmem256, Tjp1, Gbe1, Clic5, Hspa8, Slc40a1, Phlda3, Dcn, Hspb7, Herpud1, Cd36, Sptbn1, Kansl2, Alpk3, Fhl2, Mgp, Gpc1, Rps15, Slain2, LOC685548, Psme4,
Mrps5, Mypn, Ivns1abp, Tyrobp, Ndufaf8, Crat, Slc4a3, Mavs, Psma1, Tmt1a, Cyp2c22, Mmrn2, Agl, Mylk3, Ccdc47, Map1b, Cstb, Psmd3, Hmgn3, Fitm1, Acadl, Arhgef7, Nr0b2, Cd63, Ypel3,
Eif4g2, Rnf114, Gask1b, Atp5mc3, Actn2, Sstr5, Tbc1d2b, Rhot1, Aldh6a1, Cox17, Numa1, Tln1, Tcea3, Sf3b2, Prdx1, Nap1l4, Ctnnal1, Atp1b1, Irx4, Ndufa5, Hipk1, Plxnb1, Taldo1, Cox10, Rac1,
C13h1orf115, Lamp1, Baz1b, LOC100125365, Prodh1, Cpt1a, Rabl6, Hbs1l, Larp4b, Dlc1, Msl3, Usp28, Rrad, Cavin3, Tmed9, Cpeb4, Trim72, Rab11fip5, Poglut3, Nedd4, Ltbp4, Psmd4, Vdac2, Clk4, Txnip,
Pkig, Pccb, Wbp2, Slc25a20, Acad8, Fbln2, Jade1, Egln1, Scp2, Sorbs2, Psmd2, Adprhl1, Hmox1, Gda, Perp, Nol3, Gstp1, Mrpl17, Ppp1r12c, Hadhb, Mat2b, Efr3a, Ubr4, Clic2, Rtn4,
Rpl12, Srp68, Plcg1, Mybpc3, Lix1l, Lcn2, Kansl3, Clu, Ube2z, Kat2b, Ddc, Rfx7, Tmem65, Mbd3, C1qb, LOC120101643, Eif3g, Lyz2, Gpnmb, Kdelr1, Gpx3, Tceal9, Ppp1ca, Htra3, Selenop,
Snx33, Zeb1, Ankmy2, Coa5, Nptxr, Jam2, G0s2, Anp32e, Pi16, Bhlhe41, Rmnd5a, Anxa5, Glul, Lrp1, Rraga, Cdk19, Nnt, Ak3, Cops9, Zfp469, Kcna2, Ptp4a3, Pnpla2, Idh3g, Ctdsp1,
Psmd11, Golga4, Rpl6, Csrp3, Pole4, Map1a, Hipk2, Ppp1r18, Slc6a8, Rere, Adgre5, Tns1, Nrbp2, Ube2g1, Klf9, Pdlim3, Tnni3, Rhoa, Ciapin1, Pttg1ip, Txn1, Arhgap21, Use1, S100a4, Sert1,
Pdk1, Itga7, Pmp22, Ndufb11, Cnot8, Vamp5, Ctsf, Phospho1, Apoe, Mfge8, Ldb3, Hprt1, Gsta3, Kmt2b, Acadvl, Postn, Usp2, Aoc3, Bmpr2, C1qc, Stmp1, Hmga2, Kmt5a, Pan3, Plod2,
Tacr1, Mllt6, Fhl1, Ddi2, Marchf6, Penk, Tpm2, Dst, Obscn, Serping1, Flna

Down-regulated or lower (364):
LOC690109, Pnp, Smap2, Vim, Spop, Mdh2, Cidea, Mrpl11, Fbxw5, Gtf2h5, Acta1, Lamtor2, Psmd6, Fam120a, Rtl8a, Plekhb2, Churc1, Plpp3, Ldha, Tmed2, Mrps7, Chmp5, Vegfa, Prkar1a, Rab5if,
Rps20, Usp14, Ywhah, Igfbp5, Clcn1, Atp5f1a, Sec11a, Lrpprc, Card19, Hsbp1, Lynx1, Prpf6, Akr1b1, Apoo, Cavin1, Dlat, Mrps35, Hacd1, Cpt1b, Schip1, Ybx3, Stard7, Calm2, Gdi2, Pmpca,
Mrpl30, Lmcd1, Synj2, Mrps33, Atp5f1d, Ccng1, Ppa1, Col6a3, Tmcc2, Slc25a3, Pitpnb, Ubl3, Rbis, Vdac3, Phpt1, Tsc22d4, Acy1, Dstn, Actr10, Abra, Rcan2, Rfwd3, Ndufa3, Ptpn11, Eln,
Col4a5, Eef1g, Tuba1b, Ndufb5, Snrpel1, Cav1, Sdcbp, Mdh1, Hypk, Acadm, Cox14, Acsl1, Nrep, Pgk1, Pacsin2, Cops2, Coq10a, Mmp15, Tfrc, Arf4, Iqsec2, Kdelr2, Sparcl1, Guk1, Bckdhb,
Hspe1, Rbm18, Bag3, Ola1, Sdhd, Rps17, Qki, Gfm1, Btg2, Rhoc, Sesn1, Tceal8, Pla2g5, Uqcrh, Psme2, Mxd4, Arid2, Atp6v1f, Selenow, Cd74, Timm21, Ngdn, Xirp1, Hdip1, Rps11,
Mmp14, Nid2, Cisd1, Mrpl42, Hrc, Chchd3, Coq3, Hcfc1r1, Ybx1, Cox5a, Atp5mc1, Tpt1, Spink8, Tmed10, Rrp7a, Sparc, Ankrd13c, Snapin, Akt1, Nedd8, Esd, Cdkn1a, Dnpep, Doc2g, Phlda1,
Tppp3, Lsm5, Uqcrc2, Kgd4, Dennd5a, Eif4e, Tgoln2, Ndufs2, Puf60, Dnajc15, Bola3, Gsta2, Trak1, Hibadh, Eef1b2, Slc4a1ap, Rtn2, Tpm4, Ndufb10, St3gal6, Pacc1, Cdc42, Smpd1, Sod2, Ndufaf3,
Fbln5, Irf2bpl, Alas2, Hspb3, Pxdn, Etfb, Mrps14, Cox8b, Snrpb, Prph, Adsl, Atp5po, Mrps24, Eif2s1, Acads, Memo1, Ifngr1, Pln, Idh3a, Dhrs7c, Hopx, Bag1, Raly, Psmb3, Bcap31,
Gnpat, Acaa2, Tpm1, Cox7a2l, Hccs, Cox7b, Kank1, Ltap1, Wsb2, Coq9, Col6a1, Nme2, Alas1, Cfl1, Purb, RT1-Da, Rbbp7, Sh3bgr, Pgam1, Itm2c, Ppp1r3c, Plpp7, H1f0, Ciao2b, Rnase4,
Tspan3, Auh, Ccdc141, Atp5f1c, Bckdk, Acot13, Sorbs1, Vegfb, Wdr1, Rps3a, C1qbp, Tcp11l2, Snw1, Timm23, Fh, Hadh, Tnfrsf12a, Cfap20, Stau2, Gipc2, Sox18, Psma5, Fos, Cs, Slc38a2,
Lgals1, Cyb5b, Cr1l, Ddit4l, Bpnt1, Fabp4, Stmn1, Glod5, Mpc1, Mef2a, Tagln2, Sub1, Atp5mf, Myl3, Rpl32, Psma6, Numb, Fam162a, Rbm8a, Cd48, Smad5, Sgcb, Mrpl28, Ece1, Alkbh3,
Retreg1, Fblim1, Fmc1, Ndufv2, Habp4, Fyttd1, Ndufb7, Zfand6, Snrnp27, Selenof, Bri3, Pde4dip, Tbca, Mrpl41, Tsc22d1, Depp1, Mrps30, Sln, Slc25a4, Atp2b1, Atp5mc2, Dyrk2, Nlgn2, Bmal1, Ppfibp1,
Palm2akap2, Mtx2, Ran, Pdss2, Uso1, Ppif, Urod, Ddx6, Krcc1, Pmm2, Rps6, Pdk2, C20h6orf136, Cnn3, Ndufs6, Prdx2, Hnrnpk, Ndufb8, Atf3, Tgm2, Park7, Gripap1, Apln, Pxmp2, Mrps9,
Fkbp1a, Timm10, Mrpl4, Il2rg, Smim7, Cycs, Btbd1, Pitrm1, Ldhal1, Chpt1, Col4a1, Nptn, Bzw2, Rack1, Psma2, Tmem14c, Acta2, Coq5, Rps19, Rab3a, Tmem11, Gadd45a, Pdcd6ip, Pfkm, Atp5pb,
Immt, Ckm, Ndufa10l1, Rpsa, Pdia3, Pcbp1, Mrpl27, Polr2f, Rpl10, Dynll1, Sypl1, Rps8, Mrps23, Ugp2

Gene list: Allylamine-75 mg/kg in Water-Rat-Heart-3d
